Organism: Homo sapiens
Source: Harmonizome dataset LINCS L1000 CMAP Signatures of Differentially Expressed Genes for Small Molecules
Set type: small molecule perturbation
Association: gene-small molecule associations by differential expression of gene following small molecule perturbation
Measurement: gene expression by L1000 assay

Increased expression (67):
- 1060P11.3
- ABCB6 (ATP binding cassette subfamily B member 6 (LAN blood group))
- ABCC3 (ATP binding cassette subfamily C member 3)
- ABHD4 (abhydrolase domain containing 4, N-acyl phospholipase B)
- ADA (adenosine deaminase)
- AKR1B10 (aldo-keto reductase family 1 member B10)
- AKR1C1 (aldo-keto reductase family 1 member C1)
- AKR1C2 (aldo-keto reductase family 1 member C2)
- AKR1C3 (aldo-keto reductase family 1 member C3)
- ALDH3A1 (aldehyde dehydrogenase 3 family member A1)
- ASNS (asparagine synthetase (glutamine-hydrolyzing))
- ASPH (aspartate beta-hydroxylase)
- CD163 (CD163 molecule)
- CD99 (CD99 molecule (Xg blood group))
- CYP1B1 (cytochrome P450 family 1 subfamily B member 1)
- DDIT4 (DNA damage inducible transcript 4)
- DUSP4 (dual specificity phosphatase 4)
- EIF5 (eukaryotic translation initiation factor 5)
- EPHX1 (epoxide hydrolase 1)
- FADS1 (fatty acid desaturase 1)
- FADS2 (fatty acid desaturase 2)
- FKBP11 (FKBP prolyl isomerase 11)
- FTH1 (ferritin heavy chain 1)
- GADD45A (growth arrest and DNA damage inducible alpha)
- GCLC (glutamate-cysteine ligase catalytic subunit)
- GCLM (glutamate-cysteine ligase modifier subunit)
- GPX2 (glutathione peroxidase 2)
- GSTA1 (glutathione S-transferase alpha 1)
- HERPUD1 (homocysteine inducible ER protein with ubiquitin like domain 1)
- HMOX1 (heme oxygenase 1)
- HSPA13 (heat shock protein family A (Hsp70) member 13)
- IDH1 (isocitrate dehydrogenase (NADP(+)) 1)
- MAP1B (microtubule associated protein 1B)
- ME1 (malic enzyme 1)
- MOCOS (molybdenum cofactor sulfurase)
- NEBL (nebulette)
- NQO1 (NAD(P)H quinone dehydrogenase 1)
- NUCB2 (nucleobindin 2)
- NUPR1 (nuclear protein 1, transcriptional regulator)
- OBSL1 (obscurin like cytoskeletal adaptor 1)
- PCK2 (phosphoenolpyruvate carboxykinase 2, mitochondrial)
- PGD (phosphogluconate dehydrogenase)
- PHYH (phytanoyl-CoA 2-hydroxylase)
- PIR (pirin)
- PLAAT3 (phospholipase A and acyltransferase 3)
- PLIN2 (perilipin 2)
- PLPP3 (phospholipid phosphatase 3)
- PSAP (prosaposin)
- PTPRN2 (protein tyrosine phosphatase receptor type N2)
- RAP1GAP (RAP1 GTPase activating protein)
- SHC1 (SHC adaptor protein 1)
- SLC38A2 (solute carrier family 38 member 2)
- SLC7A11 (solute carrier family 7 member 11)
- SLC7A5 (solute carrier family 7 member 5)
- SLC7A7 (solute carrier family 7 member 7)
- SNAI2 (snail family transcriptional repressor 2)
- SRGN (serglycin)
- TIPARP (TCDD inducible poly(ADP-ribose) polymerase)
- TKT (transketolase)
- TMEM45A (transmembrane protein 45A)
- TRIM16 (tripartite motif containing 16)
- TSKU (tsukushi, small leucine rich proteoglycan)
- TXNRD1 (thioredoxin reductase 1)
- VAT1 (vesicle amine transport 1)
- WIPI1 (WD repeat domain, phosphoinositide interacting 1)
- YBX3 (Y-box binding protein 3)
- ZFPM2 (zinc finger protein, FOG family member 2)

Decreased expression (21):
PLK1, MKI67, NCAPG, NPY, TUBB4B, POLR2L, TCL1A, IGL, SHCBP1, HEATR1, MAD2L1, EVL, ASPM, MYBL1, PBK, DLGAP5, ERBB4, TACC3, ENPP2, NEK2, TFAP2B

Set: BRD-K20755323_-666_MCF7_24.0_h_10.0_um
